Organism: Homo sapiens
Source: Harmonizome dataset Tahoe Therapeutics Tahoe 100M Perturbation Atlas
Set type: drug perturbation
Association: gene-drug perturbation associations by differential expression of gene following drug perturbation
Measurement: gene expression by RNA-seq

Increased expression (100):
RPL23, LGR5, PTMA, SYT1, LINGO2, GPC5, VIM, AHR, HSP90AB1, PSD3, NPM1, RPL31, HSP90AA1, LPIN1, ACTG1, RPL13A, DSCAM, EIF3A, RPL19, PKM, RPS3, TPST1, ZSWIM6, RPL34, RPS27A,
AUTS2, CDK19, AEBP2, DDX1, RPS17, LUC7L3, RPS24, ZFC3H1, RPS19, ZBTB20, RPS12, DYNC1H1, PDE4D, ARHGAP5, RPL37A, EIF1, DNAJC5, TPT1, HMBOX1, CACNA2D1, VCL, RPLP1, RPS27, GULP1, RPLP0,
LOC112694756, ENAH, DDX17, DDX42, RACK1, MBD5, HSPA5, HNRNPH1, DST, RPL27, RPL4, HSPA8, MAP1B, TMTC2, NIPBL, AHNAK, ITPRID2, RAD21, ATRNL1, EIF3B, ZMYM2, SOS1, RUNX1T1, DISP1, PLEKHA5,
CSDE1, CCT8, RPS6, EZR, ZNF124, RPL18, PALS2, ENO1, TBL1X, NPLOC4, RPL9, FOXK2, TBX2, RPL38, DLC1, ARID5B, HNRNPA2B1, PPP2R5E, SIK2, RPS8, RPL12, PNISR, UQCRB, UBE2B, STK17A

Decreased expression (100):
- IGF2 (insulin like growth factor 2)
- FNDC3B (fibronectin type III domain containing 3B)
- TOP2A (DNA topoisomerase II alpha)
- REV3L (REV3 like, DNA directed polymerase zeta catalytic subunit)
- NRG1 (neuregulin 1)
- RBPJ (recombination signal binding protein for immunoglobulin kappa J region)
- RBMS3 (RNA binding motif single stranded interacting protein 3)
- FAM13A (family with sequence similarity 13 member A)
- GBE1 (1,4-alpha-glucan branching enzyme 1)
- CDH10 (cadherin 10)
- SERPINE1 (serpin family E member 1)
- EPAS1 (endothelial PAS domain protein 1)
- NDRG1 (N-myc downstream regulated 1)
- CEMIP (cell migration inducing hyaluronidase 1)
- DDIT4 (DNA damage inducible transcript 4)
- COPA (coat protein complex I subunit alpha)
- MEF2A (myocyte enhancer factor 2A)
- DTNA (dystrobrevin alpha)
- WDR45B (WD repeat domain 45B)
- P4HB (prolyl 4-hydroxylase subunit beta)
- HILPDA (hypoxia inducible lipid droplet associated)
- HELZ (helicase with zinc finger)
- ERRFI1 (ERBB receptor feedback inhibitor 1)
- MED13 (mediator complex subunit 13)
- NCOA7 (nuclear receptor coactivator 7)
- GAPDH (glyceraldehyde-3-phosphate dehydrogenase)
- FNIP1 (folliculin interacting protein 1)
- P4HA1 (prolyl 4-hydroxylase subunit alpha 1)
- BCAT1 (branched chain amino acid transaminase 1)
- SLC6A6 (solute carrier family 6 member 6)
- SCARB1 (scavenger receptor class B member 1)
- PHF21A (PHD finger protein 21A)
- GOLGA4 (golgin A4)
- ASPH (aspartate beta-hydroxylase)
- ADM (adrenomedullin)
- NAMPT (nicotinamide phosphoribosyltransferase)
- SMAD3 (SMAD family member 3)
- FNBP1 (formin binding protein 1)
- SEC31A (SEC31 homolog A, COPII component)
- SOX9 (SRY-box transcription factor 9)
- ARF4 (ARF GTPase 4)
- NFAT5 (nuclear factor of activated T cells 5)
- RBM39 (RNA binding motif protein 39)
- KCNMA1 (potassium calcium-activated channel subfamily M alpha 1)
- SMURF2 (SMAD specific E3 ubiquitin protein ligase 2)
- NFIB (nuclear factor I B)
- TRA2A (transformer 2 alpha homolog)
- B2M (beta-2-microglobulin)
- STC1 (stanniocalcin 1)
- KPNA2 (karyopherin subunit alpha 2)
- FHIT (fragile histidine triad diadenosine triphosphatase)
- ADNP (activity dependent neuroprotector homeobox)
- AKAP12 (A-kinase anchoring protein 12)
- PPP1R15A (protein phosphatase 1 regulatory subunit 15A)
- MEIS2 (Meis homeobox 2)
- FLT1 (fms related receptor tyrosine kinase 1)
- WDR43 (WD repeat domain 43)
- HUWE1 (HECT, UBA and WWE domain containing E3 ubiquitin protein ligase 1)
- MAML2 (mastermind like transcriptional coactivator 2)
- ZNF638 (zinc finger protein 638)
- COL1A1 (collagen type I alpha 1 chain)
- PALM2AKAP2 (PALM2 and AKAP2 fusion)
- CCDC88A (coiled-coil and HOOK domain protein 88A)
- CALD1 (caldesmon 1)
- ASPM (assembly factor for spindle microtubules)
- PHIP (PHIP subunit of CUL4-Ring ligase complex)
- MX2 (MX dynamin like GTPase 2)
- LSM14A (LSM14A mRNA processing body assembly factor)
- COL4A2 (collagen type IV alpha 2 chain)
- DLG1 (discs large MAGUK scaffold protein 1)
- TRPA1 (transient receptor potential cation channel subfamily A member 1)
- LDHA (lactate dehydrogenase A)
- RB1CC1 (RB1 inducible coiled-coil 1)
- TPR (translocated promoter region, nuclear basket protein)
- UBR5 (ubiquitin protein ligase E3 component n-recognin 5)
- AUH (AU RNA binding methylglutaconyl-CoA hydratase)
- HSP90B1 (heat shock protein 90 beta family member 1)
- CDON (cell adhesion associated, oncogene regulated)
- DHX40 (DEAH-box helicase 40)
- CENPF (centromere protein F)
- CDH13 (cadherin 13)
- ASCC3 (activating signal cointegrator 1 complex subunit 3)
- TFG (trafficking from ER to golgi regulator)
- FUS (FUS DNA/RNA binding protein)
- SCARB2 (scavenger receptor class B member 2)
- ANGPTL4 (angiopoietin like 4)
- ZFP36L1 (ZFP36 like 1 zinc finger CCCH-type)
- GPBP1 (GC-rich promoter binding protein 1)
- KDM3A (lysine demethylase 3A)
- ADGRG6 (adhesion G protein-coupled receptor G6)
- ZEB1 (zinc finger E-box binding homeobox 1)
- VEGFA (vascular endothelial growth factor A)
- PDIA3 (protein disulfide isomerase family A member 3)
- LOX (lysyl oxidase)
- RAB7A (RAB7A, member RAS oncogene family)
- ANTXR1 (ANTXR cell adhesion molecule 1)
- EPC1 (enhancer of polycomb 1)
- ABL2 (ABL proto-oncogene 2, non-receptor tyrosine kinase)
- FMN1 (formin 1)
- ARHGAP32 (Rho GTPase activating protein 32)

Gene set: Sunitinib_CHP-212
Sunitinib perturbation in CHP-212 cell line (Tahoe Therapeutics)
